# LJP009 HCC515 24H-BI-2536-3.33

Organism: Homo sapiens
Source: Enrichr library LINCS L1000 Chem Pert
Set type: genes differentially expressed after treatment with a drug or compound
Resource: https://clue.io/

Up-regulated or higher (25):
CA2 CASP7 CBR1 CSRP2 CYB5A E2F2 FKBP11 GAS1 GSTT1 HEATR1 IRS2 KRT17 LRIG1 LTF NR4A3 PTP4A1 RPA3 SELENBP1 SLN SMNDC1 SPON2 TTN TUBB2A VDAC1 ZBTB18

Down-regulated or lower (40):
- ARL4C (ARF like GTPase 4C)
- AUTS2 (activator of transcription and developmental regulator AUTS2)
- CADM1 (cell adhesion molecule 1)
- CALD1 (caldesmon 1)
- CHIC2 (cysteine rich hydrophobic domain 2)
- CTSB (cathepsin B)
- CXCL9 (C-X-C motif chemokine ligand 9)
- DFFA (DNA fragmentation factor subunit alpha)
- DPYSL3 (dihydropyrimidinase like 3)
- FEZ1 (fasciculation and elongation protein zeta 1)
- FGFR2 (fibroblast growth factor receptor 2)
- HES1 (hes family bHLH transcription factor 1)
- HK1 (hexokinase 1)
- HSPD1 (heat shock protein family D (Hsp60) member 1)
- IGFBP5 (insulin like growth factor binding protein 5)
- IGFBP7 (insulin like growth factor binding protein 7)
- IRAG2 (inositol 1,4,5-triphosphate receptor associated 2)
- KCNMA1 (potassium calcium-activated channel subfamily M alpha 1)
- KCTD12 (potassium channel tetramerization domain containing 12)
- LMO2 (LIM domain only 2)
- MARCKS (myristoylated alanine rich protein kinase C substrate)
- MARCKSL1 (MARCKS like 1)
- MFAP3L (microfibril associated protein 3 like)
- MFAP5 (microfibril associated protein 5)
- MGP (matrix Gla protein)
- MICAL2 (microtubule associated monooxygenase, calponin and LIM domain containing 2)
- MINDY1 (MINDY lysine 48 deubiquitinase 1)
- NT5E (5'-nucleotidase ecto)
- PBX3 (PBX homeobox 3)
- PLAAT3 (phospholipase A and acyltransferase 3)
- PLAT (plasminogen activator, tissue type)
- PLBD1 (phospholipase B domain containing 1)
- PTPRN2 (protein tyrosine phosphatase receptor type N2)
- SPOCK1 (SPARC (osteonectin), cwcv and kazal like domains proteoglycan 1)
- SRSF6 (serine and arginine rich splicing factor 6)
- STX1A (syntaxin 1A)
- SYNJ2 (synaptojanin 2)
- TMT1A (thiol methyltransferase 1A)
- TPM1 (tropomyosin 1)
- VOPP1 (VOPP1 WW domain binding protein)
